# CPC020 VCAP 6H-fludarabine-10.0

Organism: Homo sapiens
Source: Enrichr library LINCS L1000 Chem Pert
Set type: genes differentially expressed after treatment with a drug or compound
Resource: https://clue.io/

Down-regulated or lower (26):
- ACTB (actin beta)
- ARHGDIB (Rho GDP dissociation inhibitor beta)
- ASB1 (ankyrin repeat and SOCS box containing 1)
- ATP5MJ (ATP synthase membrane subunit j)
- BAD (BCL2 associated agonist of cell death)
- BTN3A1 (butyrophilin subfamily 3 member A1)
- CD47 (CD47 molecule)
- CD84 (CD84 molecule)
- CHIC2 (cysteine rich hydrophobic domain 2)
- CLDN9 (claudin 9)
- DAXX (death domain associated protein)
- DEGS1 (delta 4-desaturase, sphingolipid 1)
- EGFR (epidermal growth factor receptor)
- FGF18 (fibroblast growth factor 18)
- GPATCH3 (G-patch domain containing 3)
- GPR25 (G protein-coupled receptor 25)
- GRK3 (G protein-coupled receptor kinase 3)
- GUCA2B (guanylate cyclase activator 2B)
- HROB (homologous recombination factor with OB-fold)
- ITGB5 (integrin subunit beta 5)
- MYL9 (myosin light chain 9)
- OTOF (otoferlin)
- OXCT1 (3-oxoacid CoA-transferase 1)
- PSME2 (proteasome activator subunit 2)
- STAT5B (signal transducer and activator of transcription 5B)
- ZC2HC1C (zinc finger C2HC-type containing 1C)
